# BRD-K79222491_2-morpholino-9-(thiophen-3-yl)-N-((5-(trifluoromethyl)-1H-benzo[d]imidazol-2-yl)methyl)-9H-purin-6-amine_A375_6.0_h_10.0_um

Organism: Homo sapiens
Source: Harmonizome dataset LINCS L1000 CMAP Signatures of Differentially Expressed Genes for Small Molecules
Set type: small molecule perturbation
Association: gene-small molecule associations by differential expression of gene following small molecule perturbation
Measurement: gene expression by L1000 assay

Increased expression (98):
- 1060P11.3
- ADD3 (adducin 3)
- ADIRF (adipogenesis regulatory factor)
- AEBP1 (AE binding protein 1)
- ALDH5A1 (aldehyde dehydrogenase 5 family member A1)
- AQP9 (aquaporin 9)
- ATF3 (activating transcription factor 3)
- BHLHE40 (basic helix-loop-helix family member e40)
- BTG2 (BTG anti-proliferation factor 2)
- C3 (complement C3)
- C6orf62 (chromosome 6 open reading frame 62)
- C7 (complement C7)
- CALM1 (calmodulin 1)
- CCL2 (C-C motif chemokine ligand 2)
- CCL4 (C-C motif chemokine ligand 4)
- CD24 (CD24 molecule)
- CD52 (CD52 molecule)
- CD9 (CD9 molecule)
- CDKN1B (cyclin dependent kinase inhibitor 1B)
- CFB (complement factor B)
- CFD (complement factor D)
- DCN (decorin)
- DEFA4 (defensin alpha 4)
- DKK3 (dickkopf Wnt signaling pathway inhibitor 3)
- DUSP1 (dual specificity phosphatase 1)
- DUSP6 (dual specificity phosphatase 6)
- EFEMP1 (EGF-like fibulin extracellular matrix protein 1)
- EGR1 (early growth response 1)
- EXPH5 (exophilin 5)
- FBLN1 (fibulin 1)
- FOS (Fos proto-oncogene, AP-1 transcription factor subunit)
- FOSB (FosB proto-oncogene, AP-1 transcription factor subunit)
- G0S2 (G0/G1 switch 2)
- GADD45B (growth arrest and DNA damage inducible beta)
- GPM6B (glycoprotein M6B)
- H1-2 (H1.2 linker histone, cluster member)
- H2BC21 (H2B clustered histone 21)
- HBB (hemoglobin subunit beta)
- HMGN4 (high mobility group nucleosomal binding domain 4)
- ID1 (inhibitor of DNA binding 1)
- ID2 (inhibitor of DNA binding 2)
- IER3 (immediate early response 3)
- IFITM1 (interferon induced transmembrane protein 1)
- ISG15 (ISG15 ubiquitin like modifier)
- JUN (Jun proto-oncogene, AP-1 transcription factor subunit)
- JUNB (JunB proto-oncogene, AP-1 transcription factor subunit)
- KLF2 (KLF transcription factor 2)
- KRT19 (keratin 19)
- KRT23 (keratin 23)
- L1CAM (L1 cell adhesion molecule)
- LCN2 (lipocalin 2)
- LGALS3 (galectin 3)
- LTBP1 (latent transforming growth factor beta binding protein 1)
- LXN (latexin)
- MAN1A1 (mannosidase alpha class 1A member 1)
- MMP9 (matrix metallopeptidase 9)
- MN1 (MN1 proto-oncogene, transcriptional regulator)
- MOXD1 (monooxygenase DBH like 1)
- MPO (myeloperoxidase)
- MT1M (metallothionein 1M)
- MYC (MYC proto-oncogene, bHLH transcription factor)
- NR2F1 (nuclear receptor subfamily 2 group F member 1)
- NR4A1 (nuclear receptor subfamily 4 group A member 1)
- NR4A2 (nuclear receptor subfamily 4 group A member 2)
- OLFM4 (olfactomedin 4)
- ORM1 (orosomucoid 1)
- PAPSS2 (3'-phosphoadenosine 5'-phosphosulfate synthase 2)
- PDGFRA (platelet derived growth factor receptor alpha)
- PMAIP1 (phorbol-12-myristate-13-acetate-induced protein 1)
- PRKACB (protein kinase cAMP-activated catalytic subunit beta)
- PYCARD (PYD and CARD domain containing)
- RARRES2 (retinoic acid receptor responder 2)
- RGS2 (regulator of G protein signaling 2)
- ROBO1 (roundabout guidance receptor 1)
- RUBCNL (rubicon like autophagy enhancer)
- S100A8 (S100 calcium binding protein A8)
- S100A9 (S100 calcium binding protein A9)
- SERINC3 (serine incorporator 3)
- SERPINA1 (serpin family A member 1)
- SLC2A3 (solute carrier family 2 member 3)
- SOX4 (SRY-box transcription factor 4)
- ST6GALNAC2 (ST6 N-acetylgalactosaminide alpha-2,6-sialyltransferase 2)
- TCF21 (transcription factor 21)
- TCIRG1 (T cell immune regulator 1, ATPase H+ transporting V0 subunit a3)
- THBS2 (thrombospondin 2)
- TMC6 (transmembrane channel like 6)
- TMEM14B (transmembrane protein 14B)
- TMT1A (thiol methyltransferase 1A)
- TNFAIP3 (TNF alpha induced protein 3)
- TPSAB1 (tryptase alpha/beta 1)
- TPSB2 (tryptase beta 2)
- TRIM2 (tripartite motif containing 2)
- TTC3 (tetratricopeptide repeat domain 3)
- VTCN1 (V-set domain containing T cell activation inhibitor 1)
- WFDC1 (WAP four-disulfide core domain 1)
- ZFP36 (ZFP36 zinc finger CCCH-type)
- ZFPM2 (zinc finger protein, FOG family member 2)
- ZNF423 (zinc finger protein 423)

Decreased expression (63):
ACBD3 ARHGEF2 ATP1B1 BAG3 BASP1 CCNA2 CCNF CD59 CDC25A CDC25B CDC6 CDCA4 CDK7 CEBPZ CHERP CRK DUSP14 DUSP4 EED EXOSC4 FABP7 FAM13A FCGBP FOSL1 FOXJ3
GRWD1 HOXC6 HSPA14 ISG20L2 JMJD6 KDM2A KEAP1 MAPK6 MGLL NET1 NIBAN1 NRG1 NRIP1 NRN1 NUP58 NUP62 NUP98 PDHX PPIF PRKCD PTPN12 RAE1 RBPMS RFC2 RNMT
RUNX3 SUV39H1 TAF5 TBC1D8 TBP TBPL1 TFB2M TIMM9 TIPARP TLE1 TNPO1 WIPF2 ZMYM2
